Set: BB-80-NH42_0.1uM
Species: Homo sapiens
Database: Harmonizome dataset NIBR DRUG-seq U2OS MoA Box Gene Expression Profiles
Description: Dose=0.1uM, Jtv-519 free base, RyR2/FKBP12.6 Complex Antagonists;Calcium Channel Blockers targeting RYR2 (Novartis, 1715)
Link: https://pubchem.ncbi.nlm.nih.gov/compound/1715
Set type: drug perturbation
Association: gene-drug perturbation associations by differential expression of gene following drug perturbation
Measurement: gene expression by RNA-seq

Increased expression (13):
TUBB APRT CCNI NOC4L GPS1 RPL18 SNRPB EIF5AL1 COX8A GAPDH SSR4 SLC3A2 HSPB1

Decreased expression (2):
- WHR1 (winged helix repair factor 1)
- CALM2 (calmodulin 2)
